Organism: Mus musculus
Source: Enrichr library SysMyo Muscle Gene Sets
Set type: genes differentially expressed in disease samples or models against controls
Resource: http://sys-myo.rhcloud.com/

Up-regulated or higher (135):
2310015K22Rik, 2410006H16Rik, 5730419F03Rik, A930003A15Rik, Acot1, Aebp1, Akr1b8, Anxa1, Apobr, Armh4, Asb11, Atad5, Atraid, Bbs2, Bcap31, Casr, Ccdc181, Ccl11, Ccng2, Cd302, Cdk4, Cfap36, Chchd6, Cops5, Crbn,
Crtap, Csrp2, Cst6, Ctsl, Cul4b, Cwc15, D630024D03Rik, E2f2, Eef1akmt1, Eid1, Eif1, Eif3h, Eif4ebp1, Elmod2, Fhl1, Fkbp9, Gas5, Gfer, Gm15635, Gm30173, Gm9794, Gpx7, Gstz1, H2bc4, H3c15,
Hcfc1r1, Hebp1, Hectd2os, Hint3, Hnmt, Hsp90ab1, Hspa1l, Il12a, Il6ra, Itgb1bp1, Lrrn1, Lsm10, Mis18a, Mme, Mri1, Mtrex, Mustn1, Myf5, Ndrg4, Nedd4, Nipsnap3b, Ntaq1, Nudt16, Nupr1, Otulin,
P4hb, Pdlim3, Pdpn, Pla2g5, Pnrc1, Polr1d, Ppbp, Ppp1ca, Ppp1r3d, Prkd1, Prss55, Psmb1, Psmc2, Psmc3, Psmc4, Psmd10, Psmd4, Psmd8, Rbm43, Rgs2, Rhpn2, Rnf138, Rpl23, Rpl26, Rpl4,
Rps15, Rps5, Rtraf-ps, Sec63, Serpine1, Sesn3, Sgo2a, Slc43a1, Smyd2, Snhg12, Snhg6, Spcs2, Sppl2a, Srp14, Srpx, Ssu72, Swi5, Sytl2, Tbcb, Tbrg1, Tceal7, Tceal8, Tceal9, Tdrd7, Tinag,
Tmed3, Tmem205, Tor1a, Tspan8, Txn1, Use1, Vwa5a, Xrcc4, Ywhab, Zscan12

Set: MGS1191 Murine age24mo gastroc PGC1a KO v WT GSE52550
Study: GSE52550
